sulfamonomethoxine
Homo sapiens, DSigDB

Evidence: expression signature from Connectivity Map microarrays

Down in HL60 cells (55):
BRCA2 DHX9 GSTM4 LRIG2 ZNF500 ATP2C1 ATG2B BCAT1 EML4 CDK13 MAT2A GIGYF2 NUCKS1 SOS2 COX15 ELK4 GEMIN2 WDR48 SCD GTF3C2 SLC25A11 RHBDD3 VNN2 WBP2 MLLT10
MAPRE2 RAD9A AKAP11 KDM7A SSX2IP DCTN4 SLC29A1 SCAMP1 SOCS5 CBL RRP7A G3BP2 CEP55 PRRG1 WDR77 DBT RRP7BP TPBG ZBED4 TRMT2B TAF1A PRKAR1A EEF1E1 CR1 MTUS1
UBE3B PAFAH1B1 OCRL CD101 GNS

Up in HL60 cells (328):
TPM2, WIZ, LILRB2, ALDH6A1, SAGE1, SNORA27, DUX4L5, IFT140, SP100, SCAND2P, RAG2, MORC1, SMR3A, COPG2IT1, PPEF1, UTP14A, ERV9-1, GPR3, SCT, BRINP1, RPL21, ZNF44, ZNF415, NMUR1, DUX4L3,
HTR7P1, HAB1, ZNF334, ALPI, ZC3H7B, SMARCA1, SSX1, SPATA31A1, PDX1, ALDOB, NCOR2, RUNX1T1, GNRH1, ITGB6, MYL1, ERVK3-2, ADIRF, DUX4L6, ADRA1D, H2BC14, SYT5, MYH6, GTPBP4, ITGA6, TFAP2B,
PPP1R3A, SPACA9, DDX6, SNORD73A, GRM4, NLGN1, NF2, LAMB1, JUP, MYH1, H2BC6, MIR622, TESPA1, TMEM74B, CYLC1, IGHG1, FGFR2, SIX3, CPM, TIGD6, NRP1, SYTL2, MSTN, ADCY8, CD226,
SEMG2, CLU, MAF, FYB1, LARGE1, AKAP5, NEUROG1, ZNF440, TRPC7, CD6, SPANXB1, OPRL1, SPRR2B, MEP1B, SPATA31A6, NCALD, DUX3, GABBR2, ASB4, ADAM28, LILRP2, DKK3, PARD6B, NHERF2, TF,
PRB4, FHL1, DUX4, IL1RN, SLC6A1, TEX13A, UBE2D1, ALDOAP2, KCND3, GRM8, TOP6BL, KRT20, SH2D1A, TFAP2A, PADI4, SPATA31A7, XCL2, MRE11, LILRB5, HMGB3P30, SEPTIN5, LOC101060181, BMP8A, AKAP17A, KYNU,
CLDN3, MARCKS, ADAMTS2, OR2H2, TSSK2, ATXN3L, SPAG8, CAVIN3, LOC57399, EDN3, DUX4L2, UNC13A, SPATA31A5, ABO, NRG1, IGHA1, KIF1C, TRIO, CLEC10A, FRMD4B, PRB3, RPS3A, RBPMS, IGHV4-31, IL7,
FST, AASS, KCNG1, SPANXD, DCBLD2, ERG28, SERINC2, HOXA7, BRDT, SNORD102, PABPC1P1, LZTS1, OAS1, LOC100506282, SOX2, IFT74, VPS16, DUX4L8, DUX4L7, PPFIBP1, IGHV3-23, BRAP, SULT1C2, RPL21P28, PRMT2,
TJP3, NRXN3, IGHM, H2BC4, CP, RNF6, PTMS, CAVIN2, CDH6, FLT3LG, AFDN, MAOA, SETD2, MYH7, PTGER3, HAMP, OTUD7B, KRT8P12, MAGI2, FABP7, BFSP1, HMGB1P17, MLLT10P1, CWH43, SPANXC,
H2BC7, PDE6C, TAF13, SPSB1, MAP1A, CCN6, BCL2L1, IMPG1, SPATA31A3, CORT, MAP9, CACNB4, GTF2A1, TACR1, LRTM1, ANKRD36BP2, NAG18, DNAJB12, PBOV1, NRP2, SOX5P1, XYLB, RBBP4P4, CEACAM1, EEA1,
POLH, SNAPC5, COL13A1, AAK1, LMF1, SLC22A8, PRB1, KRT17, MEGF9, PSMD5, SIX1, XCL1, PBRM1, H2BC10, GGA2, GCNT4, LAMA4, SIGLEC8, GBP1, SGCD, MAPK11, SMR3B, MAB21L2, MSMB, SPANXA1,
DMP1, LINC01963, KCNJ13, SPRR1A, HOXD13, SEPT5-GP1BB, ARHGEF10, APOB, RALGPS1, POU3F3, PDLIM5, PDAP1, CEACAM7, GUCA2A, IL4, SMARCE1P2, ONECUT2, CDKL2, PRDM2, H2BC8, EBF2, TRO, ZNF385D, FEZF2, CC2D1A,
HLA-DPA1, TNP2, LIMD1, MEOX2, ASAH1, GTPBP1, CACNA1G, ADAM3A, PLCH1, MUC5AC, BLK, DSPP, TSPY1, SGCA, HPR, DUX4L4, ANP32D, ZNF165, PKD2L2, SPATA1, ITGA3, LLGL1, SPANXA2, KCNB2, CALML3,
IL37, CBARP, LCOR, MUSK, PHF2, AZGP1, AKR1C4, GP1BB, UNC93A, ZNF81, SLC35E3, PAX8, HABP4, MAG, DLC1, TNFRSF11B, LINC00328, DLGAP1, CPN2, JPH3, BAZ1B, PTGDR, SERPINB13, SLC11A1, SPTLC3,
ZMYM5, SMURF1, CALD1

Down in PC3 cells (1):
APP

Up in PC3 cells (3):
HIRA, RAD23B, RCC1
